FTI-277
Homo sapiens, Enrichr library Proteomics Drug Atlas 2023

Set type: proteins whose abundance changes after treatment with a compound
Resource: https://www.nature.com/articles/s41587-022-01539-0

Up-regulated or higher (141):
- ZDHHC3 (zDHHC palmitoyltransferase 3)
- CELSR1 (cadherin EGF LAG seven-pass G-type receptor 1)
- GMCL2 (germ cell-less 2, spermatogenesis associated)
- SLC19A2 (solute carrier family 19 member 2)
- KRAS (KRas proto-oncogene, GTPase)
- ZNF37A (zinc finger protein 37A)
- CGRRF1 (cell growth regulator with ring finger domain 1)
- RFX2 (regulatory factor X2)
- SP100 (SP100 nuclear body protein)
- RCAN1 (regulator of calcineurin 1)
- CYP2S1 (cytochrome P450 family 2 subfamily S member 1)
- AHCYL2 (adenosylhomocysteinase like 2)
- DIRAS1 (DIRAS family GTPase 1)
- ZNF696 (zinc finger protein 696)
- B3GNT3 (UDP-GlcNAc:betaGal beta-1,3-N-acetylglucosaminyltransferase 3)
- CYTH1 (cytohesin 1)
- MOB3A (MOB kinase activator 3A)
- DAPK2 (death associated protein kinase 2)
- LYST (lysosomal trafficking regulator)
- EHD2 (EH domain containing 2)
- PTP4A1 (protein tyrosine phosphatase 4A1)
- TAPT1 (transmembrane anterior posterior transformation 1)
- ARL4A (ARF like GTPase 4A)
- SLC9D1 (solute carrier family 9 member D1)
- CEP55 (centrosomal protein 55)
- ZNF92 (zinc finger protein 92)
- MISP (mitotic spindle positioning)
- CRYBG2 (crystallin beta-gamma domain containing 2)
- STOML1 (stomatin like 1)
- TSPOAP1 (TSPO associated protein 1)
- BDNF (brain derived neurotrophic factor)
- ZNF226 (zinc finger protein 226)
- ADGRV1 (adhesion G protein-coupled receptor V1)
- ZMAT3 (zinc finger matrin-type 3)
- IGFBP5 (insulin like growth factor binding protein 5)
- TGFBR3 (transforming growth factor beta receptor 3)
- S100A10 (S100 calcium binding protein A10)
- TMEM40 (transmembrane protein 40)
- CENPF (centromere protein F)
- MYO15A (myosin XVA)
- L1CAM (L1 cell adhesion molecule)
- ERGIC2 (ERGIC and golgi 2)
- RASGRP2 (RAS guanyl releasing protein 2)
- RNF145 (ring finger protein 145)
- ZSCAN29 (zinc finger and SCAN domain containing 29)
- ZCCHC14 (zinc finger CCHC-type containing 14)
- FSD1L (fibronectin type III and SPRY domain containing 1 like)
- BMP1 (bone morphogenetic protein 1)
- SATB1 (SATB homeobox 1)
- KLHL17 (kelch like family member 17)
- SBSN (suprabasin)
- ELF3 (E74 like ETS transcription factor 3)
- PFDN4 (prefoldin subunit 4)
- POLR2H (RNA polymerase II, I and III subunit H)
- PIN1 (peptidylprolyl cis/trans isomerase, NIMA-interacting 1)
- PROSER2 (proline and serine rich 2)
- CDKN1A (cyclin dependent kinase inhibitor 1A)
- HECW1 (HECT, C2 and WW domain containing E3 ubiquitin protein ligase 1)
- NDUFB8 (NADH:ubiquinone oxidoreductase subunit B8)
- CNOT6 (CCR4-NOT transcription complex subunit 6)
- PPFIBP1 (PPFIB scaffold protein 1)
- PIEZO2 (piezo type mechanosensitive ion channel component 2)
- TP53 (tumor protein p53)
- FAM171A1 (family with sequence similarity 171 member A1)
- SNRPF (small nuclear ribonucleoprotein polypeptide F)
- CENPE (centromere protein E)
- CPA4 (carboxypeptidase A4)
- PABPC1 (poly(A) binding protein cytoplasmic 1)
- PDLIM2 (PDZ and LIM domain 2)
- NKD2 (NKD inhibitor of Wnt signaling pathway 2)
- ITGA7 (integrin subunit alpha 7)
- RETREG1 (reticulophagy regulator 1)
- GAS2L1 (growth arrest specific 2 like 1)
- PRDM16 (PR/SET domain 16)
- RABEP2 (rabaptin, RAB GTPase binding effector protein 2)
- FBXL2 (F-box and leucine rich repeat protein 2)
- ZC3HAV1 (zinc finger CCCH-type containing, antiviral 1)
- MRAS (muscle RAS oncogene homolog)
- BAHD1 (bromo adjacent homology domain containing 1)
- F3 (coagulation factor III, tissue factor)
- ZNF217 (zinc finger protein 217)
- SIGIRR (single Ig and TIR domain containing)
- COQ4 (coenzyme Q4)
- RHOA (ras homolog family member A)
- DAG1 (dystroglycan 1)
- PAH (phenylalanine hydroxylase)
- CYTH3 (cytohesin 3)
- GATD1 (glutamine amidotransferase class 1 domain containing 1)
- RBL2 (RB transcriptional corepressor like 2)
- ANAPC11 (anaphase promoting complex subunit 11)
- TUFT1 (tuftelin 1)
- DKK1 (dickkopf Wnt signaling pathway inhibitor 1)
- PKNOX1 (PBX/knotted 1 homeobox 1)
- SPDL1 (spindle apparatus coiled-coil protein 1)
- TEAD2 (TEA domain transcription factor 2)
- CERS4 (ceramide synthase 4)
- GALNT5 (polypeptide N-acetylgalactosaminyltransferase 5)
- ARID5B (AT-rich interaction domain 5B)
- CERK (ceramide kinase)
- CTNNAL1 (catenin alpha like 1)
- UNC13D (unc-13 homolog D)
- CCN1 (cellular communication network factor 1)
- MOSPD1 (motile sperm domain containing 1)
- TNFRSF10D (TNF receptor superfamily member 10d)
- ZG16B (zymogen granule protein 16B)
- ARHGAP23 (Rho GTPase activating protein 23)
- RARG (retinoic acid receptor gamma)
- PHLDA3 (pleckstrin homology like domain family A member 3)
- ATP6V0A1 (ATPase H+ transporting V0 subunit a1)
- RELT (RELT TNF receptor)
- CIRSR (corepressor of RBPJ and splicing regulator)
- ANKRD52 (ankyrin repeat domain 52)
- EPHA2 (EPH receptor A2)
- MBNL2 (muscleblind like splicing regulator 2)
- ZFP62 (ZFP62 zinc finger protein)
- IGFBP6 (insulin like growth factor binding protein 6)
- TJP1 (tight junction protein 1)
- RHOB (ras homolog family member B)
- SLC4A2 (solute carrier family 4 member 2)
- IQCE (IQ motif containing E)
- TRIB1 (tribbles pseudokinase 1)
- AHCYL1 (adenosylhomocysteinase like 1)
- PTP4A2 (protein tyrosine phosphatase 4A2)
- CYBA (cytochrome b-245 alpha chain)
- ZNF185 (zinc finger protein 185 with LIM domain)
- NDUFA6 (NADH:ubiquinone oxidoreductase subunit A6)
- JUN (Jun proto-oncogene, AP-1 transcription factor subunit)
- ZC3HAV1L (ZC3HAV1 like)
- LAMB3 (laminin subunit beta 3)
- ZBTB7A (zinc finger and BTB domain containing 7A)
- ZNF587B (zinc finger protein 587B)
- APBB1 (amyloid beta precursor protein binding family B member 1)
- WWC3 (WWC family member 3)
- IFFO1 (intermediate filament family orphan 1)
- ENO1 (enolase 1)
- RBMS2 (RNA binding motif single stranded interacting protein 2)
- SEMA7A (semaphorin 7A (JohnMiltonHagen blood group))
- WSB1 (WD repeat and SOCS box containing 1)
- RABAC1 (Rab acceptor 1)
- COX7A2 (cytochrome c oxidase subunit 7A2)
- CNTROB (centrobin, centriole duplication and spindle assembly protein)

Down-regulated or lower (146):
- TMEM51 (transmembrane protein 51)
- ALDH3B1 (aldehyde dehydrogenase 3 family member B1)
- CPE (carboxypeptidase E)
- PALB2 (partner and localizer of BRCA2)
- POF1B (POF1B actin binding protein)
- PLCB1 (phospholipase C beta 1)
- ZNF658 (zinc finger protein 658)
- TET1 (tet methylcytosine dioxygenase 1)
- SYNE4 (spectrin repeat containing nuclear envelope family member 4)
- FANCM (FA complementation group M)
- CCDC138 (coiled-coil domain containing 138)
- TMEM64 (transmembrane protein 64)
- CMC1 (C-X9-C motif containing 1)
- SMIM12 (small integral membrane protein 12)
- ADCY10 (adenylate cyclase 10)
- INTU (inturned planar cell polarity protein)
- ZNF749 (zinc finger protein 749)
- METTL26 (methyltransferase like 26)
- ZNF362 (zinc finger protein 362)
- PALM3 (paralemmin 3)
- ALKBH5 (alkB homolog 5, RNA demethylase)
- TTC9C (tetratricopeptide repeat domain 9C)
- JAG1 (jagged canonical Notch ligand 1)
- PRR14L (proline rich 14 like)
- SLC49A4 (solute carrier family 49 member 4)
- CRADD (CARD and death domain containing adaptor protein)
- S100PBP (S100P binding protein)
- DDIT4 (DNA damage inducible transcript 4)
- HBA1 (hemoglobin subunit alpha 1)
- SPICE1 (spindle and centriole associated protein 1)
- KDELR1 (KDEL endoplasmic reticulum protein retention receptor 1)
- KBTBD11 (kelch repeat and BTB domain containing 11)
- MAGEA2 (MAGE family member A2)
- CDKN1C (cyclin dependent kinase inhibitor 1C)
- NCKAP1L (NCK associated protein 1 like)
- RAB28 (RAB28, member RAS oncogene family)
- FZD7 (frizzled class receptor 7)
- DNAH1 (dynein axonemal heavy chain 1)
- CRIP1 (cysteine rich protein 1)
- RHOQ (ras homolog family member Q)
- TTC31 (tetratricopeptide repeat domain 31)
- TTLL5 (tubulin tyrosine ligase like 5)
- KRT222 (keratin 222)
- RADX (RPA1 related single stranded DNA binding protein, X-linked)
- EPOP (elongin BC and polycomb repressive complex 2 associated protein)
- ABHD17C (abhydrolase domain containing 17C, depalmitoylase)
- UXT (ubiquitously expressed prefoldin like chaperone)
- AFG1L (AFG1 like ATPase)
- NPRL3 (NPR3 like, GATOR1 complex subunit)
- PALM (paralemmin)
- BORCS5 (BLOC-1 related complex subunit 5)
- SLC41A1 (solute carrier family 41 member 1)
- PLEKHH3 (pleckstrin homology, MyTH4 and FERM domain containing H3)
- BLOC1S3 (biogenesis of lysosomal organelles complex 1 subunit 3)
- SATB2 (SATB homeobox 2)
- IGFN1 (immunoglobulin like and fibronectin type III domain containing 1)
- CSTF2T (cleavage stimulation factor subunit 2 tau variant)
- PSMC1 (proteasome 26S subunit, ATPase 1)
- NEIL1 (nei like DNA glycosylase 1)
- AMOT (angiomotin)
- PDP2 (pyruvate dehydrogenase phosphatase catalytic subunit 2)
- ZNF526 (zinc finger protein 526)
- KLHL26 (kelch like family member 26)
- CCDC90B (coiled-coil domain containing 90B)
- TMEM135 (transmembrane protein 135)
- INPP5E (inositol polyphosphate-5-phosphatase E)
- YKT6 (YKT6 vesicular SNARE protein)
- SPATA33 (spermatogenesis associated 33)
- BCDIN3D (BCDIN3 domain containing RNA methyltransferase)
- ACD (ACD shelterin complex subunit and telomerase recruitment factor)
- DPY30 (dpy-30 histone methyltransferase complex regulatory subunit)
- GTF3C6 (general transcription factor IIIC subunit 6)
- IFT56 (intraflagellar transport 56)
- CENPI (centromere protein I)
- C2CD4C (C2 calcium dependent domain containing 4C)
- PIP (prolactin induced protein)
- RPL26 (ribosomal protein L26)
- RALGAPA2 (Ral GTPase activating protein catalytic subunit alpha 2)
- ZNF771 (zinc finger protein 771)
- ADGRF1 (adhesion G protein-coupled receptor F1)
- BTBD3 (BTB domain containing 3)
- KMT5C (lysine methyltransferase 5C)
- VASN (vasorin)
- HERC3 (HECT and RLD domain containing E3 ubiquitin protein ligase 3)
- GATA2 (GATA binding protein 2)
- MED22 (mediator complex subunit 22)
- CDON (cell adhesion associated, oncogene regulated)
- VIM (vimentin)
- SLC16A6 (solute carrier family 16 member 6)
- SGMS1 (sphingomyelin synthase 1)
- TRAPPC5 (trafficking protein particle complex subunit 5)
- ZNF524 (zinc finger protein 524)
- FAM161A (FAM161 centrosomal protein A)
- NISCH (nischarin)
- RUSC2 (RUN and SH3 domain containing 2)
- MCOLN3 (mucolipin TRP cation channel 3)
- HERPUD1 (homocysteine inducible ER protein with ubiquitin like domain 1)
- MORC4 (MORC family CW-type zinc finger 4)
- ADGRE2 (adhesion G protein-coupled receptor E2)
- ACY1 (aminoacylase 1)
- MSH5 (mutS homolog 5)
- GUCD1 (guanylyl cyclase domain containing 1)
- FAM219A (family with sequence similarity 219 member A)
- RHOD (ras homolog family member D)
- ATF6B (activating transcription factor 6 beta)
- TBC1D32 (TBC1 domain family member 32)
- HHEX (hematopoietically expressed homeobox)
- UBAP1 (ubiquitin associated protein 1)
- AP5M1 (adaptor related protein complex 5 subunit mu 1)
- ACTN2 (actinin alpha 2)
- TRAF5 (TNF receptor associated factor 5)
- CRCP (CGRP receptor component)
- OSGIN1 (oxidative stress induced growth inhibitor 1)
- PHKG2 (phosphorylase kinase catalytic subunit gamma 2)
- ZBED6 (zinc finger BED-type containing 6)
- MROH6 (maestro heat like repeat family member 6)
- TEDC1 (tubulin epsilon and delta complex 1)
- VGF (VGF nerve growth factor inducible)
- ZNF239 (zinc finger protein 239)
- FOSB (FosB proto-oncogene, AP-1 transcription factor subunit)
- SLC7A11 (solute carrier family 7 member 11)
- TNFRSF12A (TNF receptor superfamily member 12A)
- TIGD2 (tigger transposable element derived 2)
- DHX32 (DEAH-box helicase 32 (putative))
- CEBPB (CCAAT enhancer binding protein beta)
- BRCA2 (BRCA2 DNA repair associated)
- TTLL4 (tubulin tyrosine ligase like 4)
- TMEM175 (transmembrane protein 175)
- RHOBTB3 (Rho related BTB domain containing 3)
- RHOF (ras homolog family member F, filopodia associated)
- M1AP (meiosis 1 associated protein)
- ZDHHC2 (zDHHC palmitoyltransferase 2)
- ULK3 (unc-51 like kinase 3)
- DZIP3 (DAZ interacting zinc finger protein 3)
- DCLRE1A (DNA cross-link repair 1A)
- NRP1 (neuropilin 1)
- AFAP1L1 (actin filament associated protein 1 like 1)
- TTC8 (tetratricopeptide repeat domain 8)
- DENND4B (DENN domain containing 4B)
- SPHK2 (sphingosine kinase 2)
- BCL9 (BCL9 transcription coactivator)
- NR1D1 (nuclear receptor subfamily 1 group D member 1)
- AZGP1 (alpha-2-glycoprotein 1, zinc-binding)
- PLA2G12A (phospholipase A2 group XIIA)
- CNOT8 (CCR4-NOT transcription complex subunit 8)
- TMEM231 (transmembrane protein 231)
